Organism: Homo sapiens
Source: Harmonizome dataset DeepCoverMOA Drug Mechanisms of Action
Set type: drug perturbation
Association: gene-small molecule associations by differential expression of gene following small molecule perturbation
Measurement: protein expression by mass spectrometry

High expression (100):
- ZNF600 (zinc finger protein 600)
- COL6A3 (collagen type VI alpha 3 chain)
- NR1D2 (nuclear receptor subfamily 1 group D member 2)
- HMCN1 (hemicentin 1)
- ARID5B (AT-rich interaction domain 5B)
- KLHDC3 (kelch domain containing 3)
- ISCA2 (iron-sulfur cluster assembly 2)
- SNRNP35 (small nuclear ribonucleoprotein U11/U12 subunit 35)
- IPMK (inositol polyphosphate multikinase)
- FBXL20 (F-box and leucine rich repeat protein 20)
- TIMM9 (translocase of inner mitochondrial membrane 9)
- ALG10B (ALG10 alpha-1,2-glucosyltransferase B)
- FN1 (fibronectin 1)
- CDK14 (cyclin dependent kinase 14)
- SLC38A7 (solute carrier family 38 member 7)
- MED28 (mediator complex subunit 28)
- MYT1 (myelin transcription factor 1)
- IQCE (IQ motif containing E)
- CEP68 (centrosomal protein 68)
- VSIR (V-set immunoregulatory receptor)
- ANKRD13D (ankyrin repeat domain 13D)
- MOSPD1 (motile sperm domain containing 1)
- ABCD4 (ATP binding cassette subfamily D member 4)
- ZNF28 (zinc finger protein 28)
- SLC25A36 (solute carrier family 25 member 36)
- SLC35C1 (solute carrier family 35 member C1)
- TTC27 (tetratricopeptide repeat domain 27)
- GRK5 (G protein-coupled receptor kinase 5)
- OGG1 (8-oxoguanine DNA glycosylase)
- ZNF428 (zinc finger protein 428)
- ANP32A (acidic nuclear phosphoprotein 32 family member A)
- H2AX (H2A.X variant histone)
- PEF1 (penta-EF-hand domain containing 1)
- C8orf76 (chromosome 8 open reading frame 76)
- CDC25A (cell division cycle 25A)
- ANKRD10 (ankyrin repeat domain 10)
- ZSWIM9 (zinc finger SWIM-type containing 9)
- ENO1 (enolase 1)
- PNKD (PNKD metallo-beta-lactamase domain containing)
- RFXAP (regulatory factor X associated protein)
- TFDP2 (transcription factor Dp-2)
- TICAM1 (TIR domain containing adaptor molecule 1)
- VWA5A (von Willebrand factor A domain containing 5A)
- HNRNPA1 (heterogeneous nuclear ribonucleoprotein A1)
- DDAH2 (DDAH family member 2, ADMA-independent)
- FGB (fibrinogen beta chain)
- KLF13 (KLF transcription factor 13)
- NFU1 (NFU1 iron-sulfur cluster scaffold)
- HINT3 (histidine triad nucleotide binding protein 3)
- MYL6 (myosin light chain 6)
- POLR2I (RNA polymerase II subunit I)
- ZKSCAN2 (zinc finger with KRAB and SCAN domains 2)
- ARMC7 (armadillo repeat containing 7)
- PMF1 (polyamine modulated factor 1)
- ID1 (inhibitor of DNA binding 1)
- POP5 (POP5 ribonuclease P/MRP subunit)
- KCNAB2 (potassium voltage-gated channel subfamily A regulatory beta subunit 2)
- C9orf40 (chromosome 9 open reading frame 40)
- GTSF1 (gametocyte specific factor 1)
- MTFR1L (mitochondrial fission regulator 1 like)
- SYNE1 (spectrin repeat containing nuclear envelope protein 1)
- TMEM184C (transmembrane protein 184C)
- MRFAP1 (Morf4 family associated protein 1)
- PPARD (peroxisome proliferator activated receptor delta)
- MAGEA12 (MAGE family member A12)
- GINS4 (GINS complex subunit 4)
- RBMS1 (RNA binding motif single stranded interacting protein 1)
- SRXN1 (sulfiredoxin 1)
- CCND3 (cyclin D3)
- DISP2 (dispatched RND transporter family member 2)
- SLC5A3 (solute carrier family 5 member 3)
- SEC11C (SEC11 homolog C, signal peptidase complex subunit)
- RUFY3 (RUN and FYVE domain containing 3)
- KIRREL1 (kirre like nephrin family adhesion molecule 1)
- PRF1 (perforin 1)
- RAB5IF (RAB5 interacting factor)
- CDX2 (caudal type homeobox 2)
- SMN1 (survival of motor neuron 1, telomeric)
- ATE1 (arginyltransferase 1)
- RNASEH2C (ribonuclease H2 subunit C)
- ABRACL (ABRA C-terminal like)
- HROB (homologous recombination factor with OB-fold)
- CLTA (clathrin light chain A)
- ZDHHC6 (zDHHC palmitoyltransferase 6)
- ACD (ACD shelterin complex subunit and telomerase recruitment factor)
- ATG12 (autophagy related 12)
- ATP1A4 (ATPase Na+/K+ transporting subunit alpha 4)
- NFYB (nuclear transcription factor Y subunit beta)
- PLEKHA6 (pleckstrin homology domain containing A6)
- SFI1 (SFI1 centrin binding protein)
- HSP90AB4P (heat shock protein 90 alpha family class B member 4, pseudogene)
- HAUS7 (HAUS augmin like complex subunit 7)
- SPC24 (SPC24 component of NDC80 kinetochore complex)
- RPE (ribulose-5-phosphate-3-epimerase)
- GGACT (gamma-glutamylamine cyclotransferase)
- PEMT (phosphatidylethanolamine N-methyltransferase)
- FAM177A1 (family with sequence similarity 177 member A1)
- CCDC97 (coiled-coil domain containing 97)
- CYP24A1 (cytochrome P450 family 24 subfamily A member 1)
- CCDC150 (coiled-coil domain containing 150)

Low expression (99):
ANXA6, AZGP1, TMEM222, SLC39A11, CSGALNACT2, CD63, RPP25, VMA12, TSPAN3, XBP1, YIF1B, TMEM230, KLHL15, SGCE, FTL, COL14A1, CDPF1, BET1L, KCTD12, PGPEP1, SPIN4, CRTC3, INPP5J, TMEM200A, ZNF729,
CNIH4, SMTN, ACTBL2, RAET1G, CEP85L, PLEC, FGFBP1, HIKESHI, PCGF1, VCPKMT, ADISSP, JUN, RBL2, PPIE, PEX13, SPPL3, TANC2, ALPK3, VPS37C, HFM1, MYCBP, HNRNPC, SYNE4, CMPK2, PLA2G6,
HMGN4, FAM20C, FAR1, SCD, REX1BD, RPL29, TAFAZZIN, TACSTD2, CES2, IPPK, TMEM128, PPP1R14B, ENSA, NBR1, PLAUR, FGGY, PARP3, MR1, ATP5PF, CYLD, ADGRF1, B2M, FDFT1, RWDD2A, MMAB,
WARS2, CLGN, FGFR4, GRAMD1A, TMPPE, MT-ATP6, PRMT6, SLC16A10, ICMT, CAV2, SEMA7A, TIMM8B, GRN, PLPP2, MREG, PABIR1, LYPD3, LAMC2, LMAN2, HMGN1, NDUFAB1, GDE1, MPP1, MICB

Set: CB 13
Link: https://pubchem.ncbi.nlm.nih.gov/compound/9799417
